Set: Up-regulated Genes In R6/2 LNA-CTG Vs WT LNA-SCB Mice GSE85126
Species: Homo sapiens
Database: Enrichr library HDSigDB Human 2021
Study: GSE85126
Set type: gene signatures collected for Huntington's disease research
Resource: https://www.hdinhd.org/

Genes (102):
SMIM24, ANKRD23, PCDHB12, LIN28B, SLC15A2, MEX3A, COX6B2, PLD6, ADAMTS19, IFT22, TMEM183A, AHI1, CAPRIN2, GNG3, BHLHA9, LY6H, GUF1, GPR34, LRRN3, LAG3, VPS37D, INSYN2B, ECHDC2, SOX11, TMEM254,
CREBZF, HOOK2, PCDHB5, HSPB3, PCDH20, SLC16A11, NAGK, COPG1, TMEM183BP, P2RY12, FXYD6P3, FAHD2B, PTPRO, PCDH19, SOX4, TNFRSF13C, NTNG1, COL9A2, SFMBT2, DZIP1, SLIT1, BEGAIN, ARMCX5-GPRASP2, TMEM35A, ACY3,
ECE2, ZNF618, TOX3, DCX, CD1D, PLEKHS1, PCDHB11, SLC1A6, CCDC177, FAHD2A, ISL1, VSIG8, ZNF606, L3MBTL3, SOX3, GPI, PDE3B, SMOC1, TCERG1, POU6F2, SLC34A3, ZNF711, PPL, ATAD2B, GPRASP2,
STMN2, TBKBP1, MARCKS, ISLR2, IL4I1, RND3, ASB16, CCND2, FXYD6, CCL15, CHUK, WT1, GLI1, OSBPL5, ZNF488, TNNT2, CCL23, ARHGEF7, EPB41L4B, CYS1, DLEU7, MACROD1, SPATA1, HTR2C, SLC44A5,
MAB21L2, ARMCX6
